BRD-K17743125_belinostat_MCF7_24_h_1.11_um
Homo sapiens, Harmonizome dataset LINCS L1000 CMAP Signatures of Differentially Expressed Genes for Small Molecules

Set type: small molecule perturbation
Association: gene-small molecule associations by differential expression of gene following small molecule perturbation
Measurement: gene expression by L1000 assay

Increased expression (151):
RBM47, GRN, RNASET2, JUND, TXNIP, IDS, GLO1, ANK2, 1060P11.3, PRKCZ, UCHL1, CSTA, CORO1A, DHRS7, ADAMTS1, FLNA, TSKU, IFI27, RND3, ALDH1A1, JPT1, RTN2, NHERF1, TNFSF10, CEACAM5,
IFI6, S100A11, WFDC2, SLC1A1, MAN2B1, MMD, IFI30, NR2F2, SRGN, DACH1, TBX3, MAN1A1, VAMP8, MVP, ECI2, AQP3, VWA5A, NDRG1, FOXO4, EFHD1, IFITM1, COL14A1, SAT1, LPCAT1, RPS11,
SOBP, CDKN1C, QPRT, MYH11, FBLN1, WDTC1, RAB11FIP1, PKM, APOD, TAX1BP1, PLAAT3, ARHGAP29, VIM, GCC2, AGR2, TXNRD1, GULP1, ZNF91, KRT19, BTG1, CALB1, SYT1, PIK3R3, DOK4, MUC1,
ALDOC, MARCKSL1, PEG10, DNAJC12, TFPI2, ERBB4, AREG, EDNRA, FN1, TENT5A, TOX3, GNAI2, ISG15, TSPAN13, SCPEP1, CD55, PLIN2, JARID2, TUBB2B, BCL3, PERP, SULT1A1, VAT1, VTCN1, NMT2,
CTSC, HMOX1, HOXA10, FBLN5, BNIP3L, HOXA11, KPNA6, NEDD9, F13A1, CPM, STX1A, PLAAT4, WIPI1, RRS1, GLRX, PTGDS, TNNT1, SIX1, S100P, UCP2, CITED2, AKR1C3, STOM, PRSS8, LRRC17,
RARRES1, FCGBP, CD24, CIB1, HEBP1, TMSB15A, HGF, DDIT4, PRAF2, GABARAPL1, TFPI, ASMTL, TRIM33, DMBT1, CFD, SQSTM1, OSR2, CARMIL1, KIF5C, EVL, XPNPEP1, CLDN3, EPHX1, FOXC1, CP,
TPP1

Decreased expression (84):
- ADI1 (acireductone dioxygenase 1)
- ALDH5A1 (aldehyde dehydrogenase 5 family member A1)
- ATF5 (activating transcription factor 5)
- BEX1 (brain expressed X-linked 1)
- BLNK (B cell linker)
- BTG3 (BTG anti-proliferation factor 3)
- CCL20 (C-C motif chemokine ligand 20)
- CD200 (CD200 molecule)
- CD58 (CD58 molecule)
- CDK1 (cyclin dependent kinase 1)
- CDK14 (cyclin dependent kinase 14)
- CHEK1 (checkpoint kinase 1)
- COL5A2 (collagen type V alpha 2 chain)
- COPS7A (COP9 signalosome subunit 7A)
- CPE (carboxypeptidase E)
- CXADR (CXADR cell adhesion molecule)
- CXCL2 (C-X-C motif chemokine ligand 2)
- CXCL8 (C-X-C motif chemokine ligand 8)
- DCK (deoxycytidine kinase)
- DDAH1 (dimethylarginine dimethylaminohydrolase 1)
- DNAJC9 (DnaJ heat shock protein family (Hsp40) member C9)
- DSCC1 (DNA replication and sister chromatid cohesion 1)
- DUSP2 (dual specificity phosphatase 2)
- DUT (deoxyuridine triphosphatase)
- EIF4A1 (eukaryotic translation initiation factor 4A1)
- FKBP11 (FKBP prolyl isomerase 11)
- GALNT12 (polypeptide N-acetylgalactosaminyltransferase 12)
- GINS1 (GINS complex subunit 1)
- GINS2 (GINS complex subunit 2)
- GRWD1 (glutamate rich WD repeat containing 1)
- GSAP (gamma-secretase activating protein)
- GTPBP8 (GTP binding protein 8)
- H2BC12 (H2B clustered histone 12)
- HERPUD1 (homocysteine inducible ER protein with ubiquitin like domain 1)
- HMGB1 (high mobility group box 1)
- HMGB2 (high mobility group box 2)
- IFRD2 (interferon related developmental regulator 2)
- ING3 (inhibitor of growth family member 3)
- JADE2 (jade family PHD finger 2)
- KANK1 (KN motif and ankyrin repeat domains 1)
- KEAP1 (kelch like ECH associated protein 1)
- KIF15 (kinesin family member 15)
- KRT16 (keratin 16)
- KRT5 (keratin 5)
- KRT6A (keratin 6A)
- MCM2 (minichromosome maintenance complex component 2)
- MCM5 (minichromosome maintenance complex component 5)
- MELK (maternal embryonic leucine zipper kinase)
- MPDU1 (mannose-P-dolichol utilization defect 1)
- MSRA (methionine sulfoxide reductase A)
- NCAPG (non-SMC condensin I complex subunit G)
- NNMT (nicotinamide N-methyltransferase)
- NPTX2 (neuronal pentraxin 2)
- ODC1 (ornithine decarboxylase 1)
- OGFOD3 (2-oxoglutarate and iron dependent oxygenase domain containing 3)
- PCBD1 (pterin-4 alpha-carbinolamine dehydratase 1)
- PCBP2 (poly(rC) binding protein 2)
- PCNA (proliferating cell nuclear antigen)
- PLOD2 (procollagen-lysine,2-oxoglutarate 5-dioxygenase 2)
- PLSCR1 (phospholipid scramblase 1)
- POLE2 (DNA polymerase epsilon 2, accessory subunit)
- POSTN (periostin)
- PTS (6-pyruvoyltetrahydropterin synthase)
- RPL10 (ribosomal protein L10)
- RSRP1 (arginine and serine rich protein 1)
- SLC35A5 (solute carrier family 35 member A5)
- SLC35D1 (solute carrier family 35 member D1)
- SLC5A3 (solute carrier family 5 member 3)
- SLC7A1 (solute carrier family 7 member 1)
- SMC2 (structural maintenance of chromosomes 2)
- SPAG7 (sperm associated antigen 7)
- SPARC (secreted protein acidic and cysteine rich)
- SPR (sepiapterin reductase)
- SRSF7 (serine and arginine rich splicing factor 7)
- SULF1 (sulfatase 1)
- TFR2 (transferrin receptor 2)
- THBS2 (thrombospondin 2)
- TIMELESS (timeless circadian regulator)
- TMPO (thymopoietin)
- TOP2A (DNA topoisomerase II alpha)
- TYMS (thymidylate synthetase)
- YME1L1 (YME1 like 1 ATPase)
- ZBTB38 (zinc finger and BTB domain containing 38)
- ZWINT (ZW10 interacting kinetochore protein)
